AC-50-JK54_10uM
Homo sapiens, Harmonizome dataset NIBR DRUG-seq U2OS MoA Box Gene Expression Profiles

Dose=10uM, Clomipramine, Serotonin Transporter (SERT) Inhibitors targeting SLC6A4 (Novartis, 2801)

Link: https://pubchem.ncbi.nlm.nih.gov/compound/2801
Set type: drug perturbation
Association: gene-drug perturbation associations by differential expression of gene following drug perturbation
Measurement: gene expression by RNA-seq

Increased expression (7):
MYL6, VIM, CD300LB, CLTA, RHOG, RPL36, PARK7

Decreased expression (5):
FAM156B, RPL32, GAREM2, EIF3C, MAP3K12
